Organism: Homo sapiens
Source: Harmonizome dataset LINCS L1000 CMAP Signatures of Differentially Expressed Genes for Small Molecules
Set type: small molecule perturbation
Association: gene-small molecule associations by differential expression of gene following small molecule perturbation
Measurement: gene expression by L1000 assay

Increased expression (51):
1060P11.3, ABHD4, ADAMDEC1, AKR1B10, AKR1C1, AKR1C2, AKR1C3, ASNS, CA2, CDH17, CPA3, CSF2RB, CYP1B1, DDIT4, DEFB1, EPS8, FTH1, GEM, GPX2, GPX3, GULP1, HGD, HMGA1, ID1, KRT6B,
LAMB3, LEPROT, LHFPL2, LMNA, LYN, MET, MTHFD2, NAMPT, NQO1, PCK1, PIR, PLTP, RELB, SERPINE1, SFN, SLC7A1, SLC7A11, SPP1, SQSTM1, THBS1, TNFRSF10B, TSKU, TXNRD1, UGDH, XIST,
ZMYM2

Decreased expression (26):
- POLR2I (RNA polymerase II subunit I)
- HACD3 (3-hydroxyacyl-CoA dehydratase 3)
- HMGCS1 (3-hydroxy-3-methylglutaryl-CoA synthase 1)
- NUSAP1 (nucleolar and spindle associated protein 1)
- MEG3 (maternally expressed 3)
- IGL (immunoglobulin lambda locus)
- BPHL (biphenyl hydrolase like)
- SORL1 (sortilin related receptor 1)
- ALDOA (aldolase, fructose-bisphosphate A)
- SCD (stearoyl-CoA desaturase)
- GSTT1 (glutathione S-transferase theta 1)
- PTGER4 (prostaglandin E receptor 4)
- PSENEN (presenilin enhancer, gamma-secretase subunit)
- DCXR (dicarbonyl and L-xylulose reductase)
- SEMA3C (semaphorin 3C)
- CORO1A (coronin 1A)
- PPP1R3C (protein phosphatase 1 regulatory subunit 3C)
- TUBB2A (tubulin beta 2A class IIa)
- NR2F1 (nuclear receptor subfamily 2 group F member 1)
- DHCR24 (24-dehydrocholesterol reductase)
- TMPO (thymopoietin)
- GPI (glucose-6-phosphate isomerase)
- HSD17B6 (hydroxysteroid 17-beta dehydrogenase 6)
- PCYOX1 (prenylcysteine oxidase 1)
- DMD (dystrophin)
- CRABP2 (cellular retinoic acid binding protein 2)

Gene set: BRD-K87904882_chelerythrine chloride_HEPG2_24_h_3.33_um
